Organism: Homo sapiens
Source: Enrichr library LINCS L1000 Chem Pert
Set type: genes differentially expressed after treatment with a drug or compound
Resource: https://clue.io/

Up-regulated or higher (112):
GOLGA1, SYK, CTNNA1, CAV3, CAV2, EIF3B, AFF1, RC3H2, MEIS3P1, PNLIPRP2, SLC27A3, CDK10, L1CAM, CBX3, DBH, PYY, DNAH3, COPZ2, ATXN10, BCL10, HEXB, ITGB3, NUBP2, CDC14A, AGO2,
LAP3, NOTCH1, CALD1, NR2F6, CLDND1, NVL, CNPPD1, PMPCA, APOE, TAF4, SRCAP, C2CD5, NPHP4, DSTNP2, HIGD2A, ASRGL1, TSKU, RAD50, FAM234B, IDUA, HIF1A, LOX, ALDH1L1, CEP57, FZD9,
DDX49, LRPAP1, F3, JPT2, HNF4G, NOP14-AS1, CDK4, ST3GAL6, EMC7, CARD8, TSPOAP1, ABCG4, ADAR, CHMP4A, NBR1, FGA, BNIP3L, NCR3, PRDM5, FBLN1, GHR, AP1S1, AQP1, GULP1, KCNJ1,
RAD51C, LONP1, C6orf62, DYRK2, ECEL1, HFE, PACSIN3, CCR9, AP2S1, DPT, AK2, VWA7, ANXA11, ENTPD4, CMAS, TRIM13, PHKB, UBE2C, TAX1BP1, KDM4A, CLIP1, GPATCH1, MTMR7, SNCA, BCL2L13,
CACNA1D, RSU1, RTN3, PTPRC, TAOK1, HIGD1B, NTRK2, GPR107, ATF4, MPIG6B, MAP2K2, CFLAR

Down-regulated or lower (130):
ENOPH1, ARMC8, TRAPPC6A, ANK1, CLINT1, LSR, EGR1, CLU, CX3CR1, ACSF2, APLP2, RUVBL1, ATXN7L1, CDC16, FSD1, ZSCAN16, KIF14, ILK, ALMS1, ABHD6, LCOR, CHD9, CIAPIN1, H1-1, NUP62,
ARAP2, DCLRE1C, PRR5, C2, TXLNA, GRK3, ACTR5, LAMP5, CD86, FBXW7, GP1BA, OXCT1, TRIM2, PRUNE1, INTS3, CUL4B, CCNP, CYB5R4, ZSCAN12, NIBAN1, SLC5A6, EFCAB11, DDR1, ZNF787, CYP17A1,
ITGA8, ALAD, ELF4, CHD3, SNHG20, EVX1, ARFIP2, ACTL8, HTR3A, DRG1, FBXO11, ERLIN2, MAPKAPK2, ADK, EFNA4, CASP10, GTF2A1, PPEF2, CDKL5, CPOX, HROB, CTLA4, FERMT2, IKBKE, GDPD5,
CYP1A1, GPR161, COL10A1, ADGRL4, CKLF, CD36, MTCL1, PLK1, ITIH4, HOOK1, CREBL2, CAPNS1, CAPRIN1, GPATCH3, GRN, HMGB3P1, CTSE, FGFR2, DAXX, DSP, NUP133, EDN1, TENT4A, FGF18, ZC2HC1C,
AMH, ZYX, CLPTM1, TSPAN6, RPN1, CTAG2, ALDH7A1, CSNK1E, CD47, PAICS, CPNE6, ASF1A, EIF2B3, ALOX5, AMD1, ARHGAP1, STAT5B, ATP5MJ, AP2S1, TOMM34, CAMK2B, H3C11, GFI1B, CROCCP3, GABRR2,
ANK3, SKIC2, STK38, DCLK1, ZNHIT3

Set: CPC006 PC3 24H-importazole-60.0
